Set: CPC014 PC3 24H-BRD-K25311561-10.0
Species: Homo sapiens
Database: Enrichr library LINCS L1000 Chem Pert
Set type: genes differentially expressed after treatment with a drug or compound
Resource: https://clue.io/

Up-regulated or higher (6):
COX7A2, BHLHE40, NPHS1, INO80B, NOS3, NEU2

Down-regulated or lower (1):
- GFI1B (growth factor independent 1B transcriptional repressor)
